LJP005 A375 24H-NU-7441-1.11
Homo sapiens, Enrichr library LINCS L1000 Chem Pert

Set type: genes differentially expressed after treatment with a drug or compound
Resource: https://clue.io/

Up-regulated or higher (59):
SPP1, LDLR, PIR, INSIG1, HMOX1, MYH10, ALDOC, LGALS3, ASAH1, GAA, CARMIL1, MAP1B, TRIB2, CAPN3, NR4A2, CTSA, SH3YL1, IGF2R, UCP2, L1CAM, GLRX, HMGCS1, GDF15, TCN1, EPHA3,
WFDC2, SLC7A7, LGALS3BP, C5AR1, GPR137B, VAT1, APLP2, LAMB3, NAV2, SQSTM1, HLA-DRA, TGFBR3, CD52, KCNK3, TPD52L1, CHMP1B, DDX17, DPP4, PSAP, PCYOX1, NPC1, ETV1, SERINC5, RETREG1, GNS,
TRIM2, CADM1, GPNMB, MLANA, ROBO1, AHNAK2, CD55, CYP1B1, MME

Down-regulated or lower (33):
- MT1E (metallothionein 1E)
- KRT18 (keratin 18)
- CXCL12 (C-X-C motif chemokine ligand 12)
- POLE2 (DNA polymerase epsilon 2, accessory subunit)
- IGFBP4 (insulin like growth factor binding protein 4)
- CA2 (carbonic anhydrase 2)
- MT1F (metallothionein 1F)
- FHL1 (four and a half LIM domains 1)
- ZNF22 (zinc finger protein 22)
- IGKC (immunoglobulin kappa constant)
- SLC38A1 (solute carrier family 38 member 1)
- TNNT1 (troponin T1, slow skeletal type)
- CRABP1 (cellular retinoic acid binding protein 1)
- CAV1 (caveolin 1)
- GATM (glycine amidinotransferase)
- HMGCS2 (3-hydroxy-3-methylglutaryl-CoA synthase 2)
- SRGN (serglycin)
- CXCL13 (C-X-C motif chemokine ligand 13)
- ACTN1 (actinin alpha 1)
- ARHGDIB (Rho GDP dissociation inhibitor beta)
- JADE2 (jade family PHD finger 2)
- GNA15 (G protein subunit alpha 15)
- CXCL10 (C-X-C motif chemokine ligand 10)
- ATP11B (ATPase phospholipid transporting 11B (putative))
- PRIM1 (DNA primase subunit 1)
- SQOR (sulfide quinone oxidoreductase)
- CCND2 (cyclin D2)
- MYLK (myosin light chain kinase)
- RAC2 (Rac family small GTPase 2)
- DNASE1L3 (deoxyribonuclease 1L3)
- TMEM176B (transmembrane protein 176B)
- JCHAIN (joining chain of multimeric IgA and IgM)
- EFHD1 (EF-hand domain family member D1)
